# A549 2-METHOXYESTRADIOL 10NM 72H

Organism: Homo sapiens
Source: Enrichr library Sciplex Drug Perturbation Signatures 2025
Set type: genes differentially expressed after treatment with a drug or compound
Resource: https://jaspar.elixir.no/

Up-regulated or higher (500):
AATF, ABCC3, ABCC4, ABCG1, ABHD3, ABI1, ABL1, ACACA, ACYP2, ADAM17, AFF4, AHI1, AKR1B1, AKR1C1, AKR1C2, AKT3, ALCAM, ALDH3A2, ANK3, ANKH, ANKRD11, ANKRD13C, ANKRD17, ANKRD27, ANKRD30A,
AP2A2, APP, APTX, AREL1, ARF4, ARFGEF3, ARFIP1, ARHGAP18, ARHGAP42, ARHGAP5, ARHGEF12, ARHGEF2, ARHGEF3, ARID1B, ARID2, ARL5B, ASAP2, ATG10, ATG7, ATM, ATOSA, ATP1B3, ATP6V1E1, ATXN1, ATXN2,
ATXN3, ATXN7L1, AVPI1, BAX, BCAS3, BCL2L13, BDNF, BHLHE40, BICDL1, BIRC6, BMERB1, BMPR1B, BNIP2, BRWD1, BRWD3, CA12, CABLES1, CACNA1D, CACNA2D1, CAMK2D, CAMKMT, CAPN2, CASTOR2, CAVIN1, CC2D1A,
CCNJL, CD151, CD55, CDK19, CDR2, CENATAC, CEP112, CEP290, CEP350, CFH, CHCHD3, CHD3, CHGB, CLIP2, CLIP4, CLMN, CLU, CNKSR3, CNTN1, CNTNAP3B, COA1, COL4A3, COL4A4, COL4A5, COL5A2,
COPA, COPB1, COQ10B, CP, CPEB4, CPSF6, CRK, CST1, CSTPP1, CTSD, CTSL, CUX1, CWC25, CYP24A1, CYSTM1, DCP1A, DDB2, DDHD1, DDOST, DENND11, DENND4A, DHX32, DHX34, DIAPH2, DNAAF9,
DOCK4, DOCK6, DOCK9, DST, DSTN, DSTYK, DTNB, DUSP4, DYM, DYNC1LI2, ECHDC2, EFNA5, EFR3A, EGR1, EHBP1, EIF3E, EIF4A3, EIF4G3, ENOSF1, EPHX1, ERBIN, ERC2, ERCC6L2, ERN1, ERRFI1,
ESYT2, ETF1, EXOC1, EXOC6, EXOC6B, FAM13A, FAM177A1, FASTKD1, FBXL17, FBXL20, FBXO11, FBXW4, FBXW8, FCGBP, FGD6, FHIT, FMNL2, FN1, FNDC3A, FOSL1, FRMD3, GAK, GALM, GALNT15, GCLC,
GCNT2, GDF15, GEN1, GFM1, GIPR, GLS2, GLYR1, GNE, GNG12, GOLM2, GOSR1, GPCPD1, GPRC5A, GPRIN3, GRAMD1B, GRB10, HDAC8, HEATR5A, HERC4, HGD, HIBCH, HIF1A, HIP1, HIPK2, HLCS,
HM13, HMBOX1, HORMAD1, HSD17B14, HSPA9, IARS1, IGFBP4, IGSF11, IP6K2, IPO9, ITGAV, ITGB5, ITM2C, KANK1, KCNT2, KDM5A, KDM5B, KIF13B, KLF13, KLF6, KLF7, KLHL24, KMT2E, LCORL, LDLRAD4,
LGALS12, LGR4, LINGO2, LIPH, LMNA, LOC102724023, LPP, LRBA, LRMDA, LTBR, LURAP1L, MACF1, MACROD2, MAP3K2, MAP3K5, MAPK1IP1L, MAPRE2, MARCHF7, MCM9, MCTP1, MDM2, METAP1D, METTL6, MFSD6, MGLL,
MGRN1, MIA2, MICU1, MICU2, MIDN, MIPOL1, MITF, MKLN1, MLPH, MORF4L2, MRTFA, MTA3, MTHFD1L, MTREX, MUC5AC, MUC5B, MVP, MYADM, MYO15B, MYO18A, MYO1D, MYO9A, NAV3, NBEA, NDRG1,
NEDD4, NFATC2IP, NFIA, NFU1, NME7, NOVA1, NPLOC4, NR1D2, NR2C1, NR3C1, NR4A1, NR5A2, NRG1, NRP1, NTN4, NUMB, NUMBL, OPA3, OPHN1, ORC4, OSBPL10, OSGIN2, PACS1, PAIP2, PAPPA,
PAPSS2, PAQR5, PCDH9, PCDHB16, PCLO, PCNX1, PDE8A, PEAK1, PGM2L1, PHACTR4, PHF21A, PHKA1, PICALM, PIP5K1A, PLCB1, PLCB4, PLCXD3, PLD3, PLPP1, PLXNA2, PNKD, PNN, PON2, PPARA, PPM1D,
PPP1R9A, PPP6R2, PREPL, PRKAG1, PRKRIP1, PSAT1, PSD3, PSEN1, PSME3IP1, PSME4, PTGR1, PTK2, PTPRK, RAB1A, RAB7A, RABGAP1L, RALGAPA1, RANBP17, RAP1B, RAP1GDS1, RAPH1, RARRES1, RBM39, RBMS2, RDH10,
RDH11, RERE, RFX7, RHEB, RHOBTB3, RHPN2, RIOK3, RNASE1, RNF145, RNF220, RNGTT, RNPEP, RORA, RPS6KA3, RPS6KA6, RPS7, RSRC2, SCD, SEC14L1, SECISBP2L, SEL1L3, SERINC5, SERPINE1, SETBP1, SF1,
SGPP1, SH3PXD2A, SHLD1, SIDT1, SKIC3, SKIL, SLA2, SLC20A1, SLC22A23, SLC22A3, SLC23A1, SLC25A21, SLC27A2, SLC2A13, SLC2A3, SLC35B4, SLC35F5, SLC38A1, SLC38A2, SLC5A11, SLC7A11, SMC6, SMIM14, SMOC1, SMYD3,
SNX1, SNX9, SOS2, SPATA6L, SPICE1, SPIDR, SPPL3, SPRED1, SQSTM1, SREBF2, ST3GAL6, STAT3, STAT6, STK38, STRN3, SYT1, SYT17, TACC1, TANC2, TAOK1, TBC1D15, TBC1D8, TBCK, TCF12, TCP11L2,
TECPR1, TENT2, TFPI, THSD7A, TIPARP, TM4SF20, TMC5, TMED10, TMEM135, TMEM178B, TMEM41B, TMEM87B, TMOD3, TNFRSF10B, TNFRSF21, TNFSF15, TOP1, TPCN1, TPD52L1, TPM1, TPM4, TRA2A, TRAPPC9, TRIO, TSEN15,
TSG101, TTC19, TTC28, TXNDC11, TXNRD1, UBE2D2, UBE2H, UBQLN1, UGDH, UNK, USP25, USP33, USP34, USP36, USP47, USP53, UTRN, UTY, VASP, VGLL4, VPS13C, VPS36, VPS39, VPS51, VPS8,
WASHC4, WDFY2, WDR35, WIPI1, WWC3, WWOX, WWP1, XIAP, YARS1, YWHAG, YWHAZ, ZBTB11, ZBTB20, ZBTB4, ZCCHC7, ZFAND3, ZFYVE9, ZKSCAN1, ZNF207, ZNF609, ZNF638, ZNF644, ZNRF2, ZSWIM7, ZXDC

Down-regulated or lower (500):
ABCC1, ABHD12, ABI2, ABL2, ABR, ABTB2, ABTB3, ACER3, ACLY, ACTG1, ACTN4, ADCY8, ADNP, AGAP1, AGFG1, AGR2, AHCYL2, AHNAK2, AKAP12, AKR1B10, AKR1C3, ALDH18A1, ALDH1A1, ALDH3A1, ALDH3B1,
ALDH7A1, ANAPC5, ANKFY1, ANP32A, ANXA1, ANXA2, ANXA4, AP1S3, AP2B1, ARHGAP11B, ARHGAP26, ARHGDIA, ASPM, ATAD2, ATP11C, ATP2B1, ATP9A, AVL9, BASP1, BICD1, BPTF, BRCA1, BRCA2, BRI3BP, BRIP1,
BSG, C2CD3, CADM1, CALR, CALU, CANX, CAPNS1, CCDC138, CCDC34, CCDC57, CCDC88A, CCND1, CCND3, CCT3, CCT5, CCT7, CD109, CD44, CDC123, CDC42BPB, CDK6, CEACAM6, CEMIP2, CENPB, CENPF,
CENPP, CEP128, CERS6, CHD8, CHLSN, CIP2A, CKAP4, CKAP5, CLASP1, CLASP2, CLDN2, CLPTM1, CLSTN1, CLTC, CMIP, CMSS1, CNOT10, COL4A6, COMMD10, COX4I1, COX6B1, COX8A, CPLX2, CPNE4, CREB1,
CRIM1, CSE1L, CSNK1G1, CSNK2A2, CTBP2, CTNNA1, CUL3, CYP20A1, CYRIB, DCBLD2, DDB1, DDX10, DDX56, DGKG, DHRS3, DHX9, DIAPH3, DLGAP3, DNAJC1, DNAJC5, DOCK1, DOCK10, DOCK5, DOCK8, DTL,
DYNC1H1, EIF3I, EIF4B, EIF5, EIF5AL1, EIF5B, ELP3, ENAH, ENO1, EPAS1, EPB41L1, EVI5, EXOC4, EXT1, FADS2, FAM107B, FAM222B, FANCA, FANCI, FBL, FBXL2, FCHSD2, FGD4, FGFR1, FKTN,
FLNA, FLNB, FTH1, FTL, GABRB3, GALNT10, GALNT2, GAPDH, GGT1, GLI2, GLIS3, GMDS, GNAQ, GNPDA1, GPAT3, GPATCH2, GPC6, GPR39, GRAMD1A, GRB2, GSR, H3-3B, HDGF, HERC1, HERC2,
HNRNPC, HNRNPU, HP1BP3, HS6ST1, HSP90AA1, HSP90AB1, HSPA4, HSPA5, HSPD1, HUWE1, IGFBP3, IKBIP, IL18, IL6ST, IMMP2L, IMMT, INTS8, IQGAP1, ITGA6, ITGB1, IWS1, JMJD1C, KCTD1, KHSRP, KIAA1958,
KIF11, KIF14, KIF18B, KIF1B, KMT2A, KNOP1, KPNA4, KPNB1, KRT18, KRT7, KRT8, KRT81, KYNU, LAMB1, LARGE1, LARP1, LATS1, LCLAT1, LDHA, LDHB, LIMCH1, LLGL2, LMAN1, LMNB1, LOC112694756,
LPGAT1, LRIF1, LRPPRC, LRRC58, MAGI3, MAML3, MAP3K20, MAP4, MAP4K4, MAP7, MBTPS1, MCM4, MCM8, MCU, MECP2, MED13, MED13L, MEF2A, MEIS2, MELK, METAP2, MFHAS1, MGST1, MGST3, MICAL2,
MKI67, MLEC, MLLT3, MLXIP, MMS22L, MPG, MSH2, MTCL2, MTDH, MTUS1, MYO10, MYO1E, MYO9B, NAA15, NAA25, NCAPD2, NCKAP5, NCOA3, NCOR2, NEDD4L, NETO2, NFE2L1, NLN, NR6A1, NRCAM,
NRIP1, NSMCE2, NUCKS1, NUDC, NUP107, NUSAP1, NVL, OLA1, ORC3, OSBP, OSMR, PA2G4, PACSIN2, PALLD, PARD3, PARG, PARPBP, PAWR, PBRM1, PBX1, PBX3, PCNX2, PCYOX1, PDE10A, PDE3A,
PDE4B, PDE4D, PDE7B, PDIA4, PDS5A, PFN1, PHB2, PHGDH, PHIP, PHKB, PIAS1, PIP4K2A, PIR, PKM, PLEC, PM20D1, POGZ, POLK, POLR2L, POTEF, POU2F1, PPIB, PPM1G, PPP1R12A, PPP3CA,
PPRC1, PRC1, PRIM2, PRKDC, PRPF40A, PRR11, PRRC2B, PRRC2C, PSMB6, PSMC4, PSMD1, PSMD8, PSMF1, PTGES2, PTGES3, PTMS, PTPRM, PTPRS, PUM2, QSER1, R3HDM1, RAB10, RAB3GAP1, RAD51B, RBM15,
RBM20, RBM3, RBM47, RDX, RHOBTB1, RNASE12, RNF103-CHMP3, RNF216, ROCK2, RPL13A, RPL15, RPL19, RPL23A, RPL27, RPL29, RPL3, RPL37A, RPL4, RPL7A, RPL7L1, RPLP0, RPLP1, RPLP2, RPN2, RPS14,
RPS16, RPS19, RPS2, RPS3, RPS5, RSL1D1, RTN4, RTTN, S100A10, SBF2, SBNO1, SCAF11, SCAF8, SCFD2, SCRN1, SEC11A, SELENOF, SEMA4B, SEPTIN9, SERBP1, SF3B3, SFSWAP, SH3KBP1, SHANK2, SIK3,
SIPA1L3, SKA2, SLC12A2, SLC1A5, SLC39A11, SLC3A2, SLC45A4, SLC6A6, SLC9A8, SLCO3A1, SLTM, SMAD3, SMC4, SMG6, SMG7, SMURF1, SND1, SPATS2L, SPTAN1, SPTBN1, SPTLC2, SRBD1, SRGAP1, SRPK1, SRRM2,
SSR2, STAM2, SVIL, TAB2, TAGLN2, TASOR2, TASP1, TBL1X, TEAD4, TENT4B, TFAP2A, TGFBR2, THSD4, TIMELESS, TJP1, TKT, TLE5, TLK1, TLN1, TMBIM6, TMED3, TMPO, TMSB10, TMSB4X, TOP2A,
TOPBP1, TPI1, TRA2B, TRAF3, TRAPPC12, TRIM14, TRIM28, TRIM9, TRPM7, TUBA1B, TUBB, TUBB4B, UBA2, UBAP2, UBASH3B, UBB, UBE2E2, UBE2G1, UBE3A, UBL4A, UBR5, UNC13B, USP6NL, USP8, USP9X,
UTP20, VCAN, VCP, VKORC1L1, VPS13B, VPS72, VRK1, VRK2, VRK3, WWC1, WWTR1, XPO4, XRCC5, YME1L1, YWHAB, YWHAE, YWHAQ, ZBTB38, ZEB1, ZFHX3, ZNF148, ZNF331, ZNRF3, ZRANB3, ZSCAN5A
